RHOXF2
Homo sapiens, Harmonizome dataset CM4AI KOLF21J CRISPRi Gene Perturbation Atlas

Rhox homeobox family, member 2.  (NCBI Entrez Gene Database, 84528)

Set type: gene perturbation
Association: gene-gene perturbation associations by differential expression of gene A following perturbation of gene B
Measurement: gene expression by RNA-seq

Increased expression (239):
ZNF436, ZC3H11D, PROC, ZNF441, KCND3, ALOX15, CNTN6, IGFL3, EXOC3L1, HCRT, RNF112, SCRT2, ULBP3, PRR22, KCNE2, DKK1, C10orf105, CRYGA, GREP1, LRRC10B, FLRT3, NUDT18, P2RY6, MYBPHL, ALB,
SLC30A2, PTTG2, FGF21, PKP1, CD6, CCL3L3, CCDC116, GNAT1, FAM153A, SIX1, SLC22A16, GJA3, GPR4, HNF4A, CARD16, SLC5A1, CHRND, IQCJ, HSD3B2, DRICH1, GSTM5, TMEM191B, KASH5, LRRC56, SLC22A13,
TBX15, SSTR1, SCGN, GJB5, SPINK4, TMEM176A, MUC6, UGT1A8, MANSC4, OLIG3, TMPRSS11F, LOC124900192, ALPG, GPR35, GPR33, PNLIPRP1, ADGRG3, FOXN4, WDR64, DOK2, GPR37L1, DEPP1, ETFBKMT, COXFA4L3, CATSPERH,
SPMIP9, ZC3H11C, PNMA6F, SPEGNB, EXOC1L, OOSP4A, H4C12, CD70, LAMA4, UGT2A1, IL4, IL6, TMCO2, ZSWIM2, CCR6, ITK, IRF8, GGTLC2, ACOT4, SH3TC1, C1QL2, SOAT2, ABCB11, SHC4, PGA3,
PGLYRP1, MS4A13, CLDN22, CDSN, C1QTNF9, LIPC, TST, PCDHGB4, CCL27, EFCAB3, EFCAB9, DQX1, KCNS2, ANKRD63, CYSLTR1, CYP2A6, GP1BA, NGB, CARNS1, ACSM4, AGR3, CALML5, KIF4B, FCN3, SERPIND1,
CMTM2, SMIM22, KLHL41, PRM1, LHX5, BCL2L15, DEFB135, C1orf105, POU4F1, ADCY4, BTG4, BCL2A1, CHST5, SI, MORN5, F2RL3, SLC6A13, DNAAF1, OR2F1, TEX19, ASTL, UTS2R, BEAN1, TSLIG3C, DES,
RNF224, TTLL8, AHSG, NT5E, KRT78, LANCL3, LEP, IL23R, WFDC13, DCST2, CSNK2A3, IRX1, ICAM2, GPRC5D, RLN3, C10orf90, ATP6V0D2, MAGEA10, CPB1, NAT16, NELL1, SLX1B, CD69, ARGFX, ZNF615,
SEC61A2, HSF5, NGEF, SOWAHD, TRIM61, PDCL3, BIRC6, HMMR, WNT5A, RSAD1, AAMDC, TAC3, ZNF76, PHF19, WDR20, COL16A1, SLC29A2, STK10, PITPNM1, CTTNBP2NL, CAP1, CHST8, PRAF2, CCDC34, PNPLA1,
CHST10, PRR7, LOC390937, SCN2A, PODNL1, DBI, RGMB, KCNJ9, ACTL6B, CD68, ZFHX4, SLC46A1, EDAR, COG5, ZC3H7B, UBE2B, RSBN1L, SEC61A1, GPR107, MTLN, TJP1, STRN4, RAB19, LYG2, SUPV3L1,
ZNF582, LECT2, RRH, MYH3, PLSCR2, BMP8A, MISP3, PNMA8B, ADAMTS10, ATRN, RHOBTB3, TMEM35A, ARL8B, RGS17

Decreased expression (87):
- UFSP1 (UFM1 specific peptidase 1)
- CD101 (CD101 molecule)
- NOL3 (nucleolar protein 3)
- PCDHA5 (protocadherin alpha 5)
- ATP2B3 (ATPase plasma membrane Ca2+ transporting 3)
- C7 (complement C7)
- BIN2 (bridging integrator 2)
- SUSD2 (sushi domain containing 2)
- KCNJ13 (potassium inwardly rectifying channel subfamily J member 13)
- FGF18 (fibroblast growth factor 18)
- KMO (kynurenine 3-monooxygenase)
- CALCA (calcitonin related polypeptide alpha)
- GAPDHS (glyceraldehyde-3-phosphate dehydrogenase, spermatogenic)
- ENPP6 (ectonucleotide pyrophosphatase/phosphodiesterase 6)
- TNFRSF6B (TNF receptor superfamily member 6b)
- RBMX (RNA binding motif protein X-linked)
- SLC9C2 (solute carrier family 9 member C2 (putative))
- LCN10 (lipocalin 10)
- SURF4 (surfeit 4)
- RNASEL (ribonuclease L)
- NRSN1 (neurensin 1)
- SPATA32 (spermatogenesis associated 32)
- NPIPB15 (nuclear pore complex interacting protein family member B15)
- PSMG3 (proteasome assembly chaperone 3)
- ADRA2A (adrenoceptor alpha 2A)
- DRD2 (dopamine receptor D2)
- H2AC21 (H2A clustered histone 21)
- CCNA1 (cyclin A1)
- FBXO15 (F-box protein 15)
- MROH8 (maestro heat like repeat family member 8)
- H3-3B (H3.3 histone B)
- DPH2 (diphthamide biosynthesis 2)
- DGKE (diacylglycerol kinase epsilon)
- HID1 (HID1 domain containing)
- CEBPD (CCAAT enhancer binding protein delta)
- BNIP3L (BCL2 interacting protein 3 like)
- FAM47E (family with sequence similarity 47 member E)
- TK2 (thymidine kinase 2)
- CPTP (ceramide-1-phosphate transfer protein)
- JAKMIP1 (janus kinase and microtubule interacting protein 1)
- CADPS2 (calcium dependent secretion activator 2)
- NAMPT (nicotinamide phosphoribosyltransferase)
- CGGBP1 (CGG triplet repeat binding protein 1)
- EPHX4 (epoxide hydrolase 4)
- PTAFR (platelet activating factor receptor)
- PLAC8 (placenta associated 8)
- CDNF (cerebral dopamine neurotrophic factor)
- AHI1 (Abelson helper integration site 1)
- KLHL32 (kelch like family member 32)
- SHLD2 (shieldin complex subunit 2)
- PPARG (peroxisome proliferator activated receptor gamma)
- TSNAXIP1 (translin associated factor X interacting protein 1)
- DDX47 (DEAD-box helicase 47)
- CLHC1 (clathrin heavy chain linker domain containing 1)
- MAL2 (mal, T cell differentiation protein 2)
- SMCO2 (single-pass membrane protein with coiled-coil domains 2)
- NKAIN2 (sodium/potassium transporting ATPase interacting 2)
- TNPO1 (transportin 1)
- SPINK5 (serine peptidase inhibitor Kazal type 5)
- GJB7 (gap junction protein beta 7)
- SCGB2B2 (secretoglobin family 2B member 2)
- TMEM263 (transmembrane protein 263)
- SFRP2 (secreted frizzled related protein 2)
- UBE2G2 (ubiquitin conjugating enzyme E2 G2)
- CHST12 (carbohydrate sulfotransferase 12)
- H2AC7 (H2A clustered histone 7)
- PDLIM1 (PDZ and LIM domain 1)
- RPP21 (ribonuclease P subunit p21)
- HSPG2 (heparan sulfate proteoglycan 2)
- TRIM26 (tripartite motif containing 26)
- RERE (arginine-glutamic acid dipeptide repeats)
- SACK1H (scaffolding CK1 anchoring protein H)
- APOL2 (apolipoprotein L2)
- BANF1 (barrier to autointegration nuclear assembly factor 1)
- ATP2C2 (ATPase secretory pathway Ca2+ transporting 2)
- MED19 (mediator complex subunit 19)
- RABL6 (RAB, member RAS oncogene family like 6)
- FBXO34 (F-box protein 34)
- RRP1B (ribosomal RNA processing 1B)
- SDHB (succinate dehydrogenase complex iron sulfur subunit B)
- C2CD5 (C2 calcium dependent domain containing 5)
- ANKFY1 (ankyrin repeat and FYVE domain containing 1)
- CDC50B (cell division cycle 50 P4-ATPase accessory subunit B)
- TRIM62 (tripartite motif containing 62)
- SMIM11 (small integral membrane protein 11)
- PTGR1 (prostaglandin reductase 1)
- ALDH1A1 (aldehyde dehydrogenase 1 family member A1)
